# Fenofibrate_SW 1088

Organism: Homo sapiens
Source: Harmonizome dataset Tahoe Therapeutics Tahoe 100M Perturbation Atlas
Set type: drug perturbation
Association: gene-drug perturbation associations by differential expression of gene following drug perturbation
Measurement: gene expression by RNA-seq

Fenofibrate perturbation in SW 1088 cell line (Tahoe Therapeutics)

Increased expression (100):
HSPA5, HSP90B1, CALR, UBC, GBE1, MYH9, NAMPT, CANX, TRIO, PABPC1, RBM39, ELL2, B2M, TENT5A, ARRDC3, COL6A3, KCNMA1, FNDC3B, FTL, HOOK2, SOD2, ENO1, NDRG1, TNKS, FAM13A,
UBE2D3, HSP90AB1, PRELID2, PDIA4, SKIC3, PKM, UBA6, TTC3, P4HB, SEC24D, BNIP3L, HMGB2, SLC2A3, HDLBP, PDIA6, RAB1A, COPB1, PDE4D, ERO1A, PTPN14, ZNF292, CD109, INSIG2, PDIA3, TRA2A,
VEGFA, EEF1A1, FNIP1, FMNL2, SETD5, AP3B1, PPP1CB, PPP2R2A, ATP13A3, ARHGAP35, COPA, ANKRD11, PTMA, LMAN1, DNAJC5, UBR5, SDCBP, LIMS1, SHB, RAB8B, RYBP, CNOT1, BTBD9, OGA, SRP54,
DDIT4, PDIA5, KANSL1, HIF1A, RAD51B, DPYSL2, SPAG9, HNRNPC, ANXA1, SEPTIN2, AKAP13, SNX3, NUCKS1, POM121, KDM3A, CHCHD2, YBX1, RLF, RNF145, GOLGA4, NBAS, ZCCHC7, MIER1, ZNF395, SFXN1

Decreased expression (100):
- IGFBP3 (insulin like growth factor binding protein 3)
- TGFBI (transforming growth factor beta induced)
- HLA-B (major histocompatibility complex, class I, B)
- TMSB10 (thymosin beta 10)
- FN1 (fibronectin 1)
- HMGA2 (high mobility group AT-hook 2)
- ZC3HAV1 (zinc finger CCCH-type containing, antiviral 1)
- SEMA3A (semaphorin 3A)
- MARCKS (myristoylated alanine rich protein kinase C substrate)
- TMEM158 (transmembrane protein 158)
- CDK6 (cyclin dependent kinase 6)
- SERPINE2 (serpin family E member 2)
- LOXL2 (lysyl oxidase like 2)
- GLIS3 (GLIS family zinc finger 3)
- RAB7A (RAB7A, member RAS oncogene family)
- IGFBP7 (insulin like growth factor binding protein 7)
- MT1X (metallothionein 1X)
- PHLDA1 (pleckstrin homology like domain family A member 1)
- VCL (vinculin)
- ITGA2 (integrin subunit alpha 2)
- AKAP12 (A-kinase anchoring protein 12)
- SLC4A7 (solute carrier family 4 member 7)
- AOPEP (aminopeptidase O (putative))
- SEMA5A (semaphorin 5A)
- PRSS23 (serine protease 23)
- EXOC4 (exocyst complex component 4)
- TNNC1 (troponin C1, slow skeletal and cardiac type)
- TANC2 (tetratricopeptide repeat, ankyrin repeat and coiled-coil containing 2)
- USP34 (ubiquitin specific peptidase 34)
- LOX (lysyl oxidase)
- RPL35A (ribosomal protein L35a)
- NKTR (natural killer cell triggering receptor)
- PALLD (palladin, cytoskeletal associated protein)
- CLTC (clathrin heavy chain)
- HLA-C (major histocompatibility complex, class I, C)
- HIP1 (huntingtin interacting protein 1)
- RASAL2 (RAS protein activator like 2)
- COL6A2 (collagen type VI alpha 2 chain)
- EIF5B (eukaryotic translation initiation factor 5B)
- MAP4 (microtubule associated protein 4)
- SRPK2 (SRSF protein kinase 2)
- FKBP10 (FKBP prolyl isomerase 10)
- CAV1 (caveolin 1)
- ZEB2 (zinc finger E-box binding homeobox 2)
- DNAH11 (dynein axonemal heavy chain 11)
- COL7A1 (collagen type VII alpha 1 chain)
- PPP6R3 (protein phosphatase 6 regulatory subunit 3)
- DCBLD2 (discoidin, CUB and LCCL domain containing 2)
- FAF1 (Fas associated factor 1)
- RAI14 (retinoic acid induced 14)
- TAGLN2 (transgelin 2)
- CYP1B1 (cytochrome P450 family 1 subfamily B member 1)
- FBXW7 (F-box and WD repeat domain containing 7)
- CAVIN1 (caveolae associated protein 1)
- MT2A (metallothionein 2A)
- ELF2 (E74 like ETS transcription factor 2)
- F3 (coagulation factor III, tissue factor)
- ITPR2 (inositol 1,4,5-trisphosphate receptor type 2)
- TIMP1 (TIMP metallopeptidase inhibitor 1)
- TRIM56 (tripartite motif containing 56)
- IL6 (interleukin 6)
- NRP1 (neuropilin 1)
- RSU1 (Ras suppressor protein 1)
- BRAF (B-Raf proto-oncogene, serine/threonine kinase)
- RAB31 (RAB31, member RAS oncogene family)
- PLOD2 (procollagen-lysine,2-oxoglutarate 5-dioxygenase 2)
- MBNL1 (muscleblind like splicing regulator 1)
- MAPK8 (mitogen-activated protein kinase 8)
- ROS1 (ROS proto-oncogene 1, receptor tyrosine kinase)
- GRIK5 (glutamate ionotropic receptor kainate type subunit 5)
- OSMR (oncostatin M receptor)
- VEGFC (vascular endothelial growth factor C)
- ANTXR2 (ANTXR cell adhesion molecule 2)
- COL1A1 (collagen type I alpha 1 chain)
- PDLIM5 (PDZ and LIM domain 5)
- TRIM9 (tripartite motif containing 9)
- ROBO1 (roundabout guidance receptor 1)
- SH3KBP1 (SH3 domain containing kinase binding protein 1)
- NABP1 (nucleic acid binding protein 1)
- IGFBP5 (insulin like growth factor binding protein 5)
- ZHX3 (zinc fingers and homeoboxes 3)
- UST (uronyl 2-sulfotransferase)
- DHRSX (dehydrogenase/reductase X-linked)
- TACC1 (transforming acidic coiled-coil containing protein 1)
- SNTB2 (syntrophin beta 2)
- MAP1B (microtubule associated protein 1B)
- ANKRD28 (ankyrin repeat domain 28)
- NECTIN3 (nectin cell adhesion molecule 3)
- CDKL5 (cyclin dependent kinase like 5)
- BMPR2 (bone morphogenetic protein receptor type 2)
- COL6A1 (collagen type VI alpha 1 chain)
- E2F7 (E2F transcription factor 7)
- PIK3R1 (phosphoinositide-3-kinase regulatory subunit 1)
- HS2ST1 (heparan sulfate 2-O-sulfotransferase 1)
- CDK13 (cyclin dependent kinase 13)
- STXBP5 (syntaxin binding protein 5)
- TMEM87A (transmembrane protein 87A)
- SMARCAD1 (SNF2 related chromatin remodeling ATPase with DExD box 1)
- GNB1 (G protein subunit beta 1)
- VKORC1L1 (vitamin K epoxide reductase complex subunit 1L1)
